Organism: Homo sapiens
Source: Harmonizome dataset Carcinogenome Chemical Perturbation Carcinogenicity Signatures
Set type: small molecule perturbation
Association: gene-small molecule perturbation associations by differential expression of gene following small molecule perturbation
Measurement: gene expression by L1000 assay

Increased expression (26):
- RRS1 (regulator of ribosome synthesis 1)
- CARMIL1 (capping protein regulator and myosin 1 linker 1)
- HERC6 (HECT and RLD domain containing E3 ubiquitin protein ligase family member 6)
- RPL39L (ribosomal protein L39 like)
- PPARG (peroxisome proliferator activated receptor gamma)
- SYNE2 (spectrin repeat containing nuclear envelope protein 2)
- PNKP (polynucleotide kinase 3'-phosphatase)
- GPATCH8 (G-patch domain containing 8)
- TIAM1 (TIAM Rac1 associated GEF 1)
- EGF (epidermal growth factor)
- PIH1D1 (PIH1 domain containing 1)
- BAMBI (BMP and activin membrane bound inhibitor)
- EVL (Enah/Vasp-like)
- NUDT9 (nudix hydrolase 9)
- CHN1 (chimerin 1)
- NOSIP (nitric oxide synthase interacting protein)
- RAB31 (RAB31, member RAS oncogene family)
- GNAI1 (G protein subunit alpha i1)
- LPAR2 (lysophosphatidic acid receptor 2)
- FAM50A (family with sequence similarity 50 member A)
- NSDHL (NAD(P) dependent 3-beta-hydroxysteroid dehydrogenase NSDHL)
- PNRC2 (proline rich nuclear receptor coactivator 2)
- PTGES3 (prostaglandin E synthase 3)
- CNPY3 (canopy FGF signaling regulator 3)
- KIF20A (kinesin family member 20A)
- ALDH9A1 (aldehyde dehydrogenase 9 family member A1)

Decreased expression (28):
HMGCS1, PCNA, TLCD3A, VAT1, SLC7A5, KDM3A, LDHD, CASP7, HERPUD1, TLR4, SNX11, IDH1, DDX3Y, YME1L1, FBXO7, COG7, UPB1, LSM5, EDN1, STAT1, ACSM2A, CD58, SMG1, CTSD, PKIG,
DPYS, OXA1L, SLC22A2

Gene set: CRCGN014_HEPG2_24H:P17
tolbutamide 39.8 um perturbation at 24 h in HEPG2 (Carcinogenome)
